# BC-13-OQ01_0.1uM

Organism: Homo sapiens
Source: Harmonizome dataset NIBR DRUG-seq U2OS MoA Box Gene Expression Profiles
Set type: drug perturbation
Association: gene-drug perturbation associations by differential expression of gene following drug perturbation
Measurement: gene expression by RNA-seq

Dose=0.1uM, Ispinesib, Kinesin-Like Spindle Protein KIF11 (KSP, Eg5) Inhibitors;Antimitotic Drugs targeting KIF11 (Novartis, 6851740)

Increased expression (551):
MT2A, CDC20, TIMP1, KRT18, PFN1, TAGLN, TGM2, SNRPD2, HRNR, SDC4, UPP1, VGF, RPL32, ADRM1, SMAGP, KRTAP2-3, EIF6, TIMM13, SLC3A2, PDLIM4, NOP16, ATP6V0B, ZYX, PHLDA2, ZNF593,
HMGA1, PSMB3, MT1E, ARPC4-TTLL3, SLC52A2, RUVBL2, EIF3H, CCNI, KIFC3, POLR3H, NME1, ETV4, RANBP1, PSMB7, FOSB, PES1, RPS19BP1, MAP2K3, KCNN4, MFSD2B, DVL1, LINC02762, PLEC, EXOSC4, MRPS34,
EIF3G, IMP4, CSRP1, CLIC1, RHOF, PLAUR, IMPDH2, TMBIM6, RPS15, CLMB, CD63, SNRPB, FXYD5, TOMM40, LSM7, PPIB, IPO4, MRPL12, PFDN2, YDJC, SSR3, AUP1, PSMA7, RHOC, SCO2,
GSTP1, ERCC1, EMP3, CTU2, CCNB1, FARSA, CST3, TSPO, ATG101, PRMT1, BOP1, PHB2, UBA52, CAVIN1, EPHA2, PIEZO1, YWHAB, RANGAP1, MYEOV, RPS2, MRPS2, MTLN, PSMD2, KISS1, LMNA,
PXDN, C19orf33, ITGA3, SMTN, KRT17, TPM2, PUS1, ARFGAP1, EXTL3, TMEM147, IRAK1, SSR4, PQBP1, SERTAD1, CIAO2B, PHC2, COTL1, UCK2, MAP7D1, MRTO4, PUF60, HSPA8, LSM10, UBB, FOSL1,
GSTO1, S100A6, YRDC, RRP9, EIF5AL1, TIMM50, TIMM8B, FASTKD4, NLE1, POLR2F, HSPBP1, TUBB4B, NFKBIE, NHP2, CDC42EP1, YIF1A, HM13, AURKAIP1, DYNLL2, OAZ1, SCYL1, GAPDH, MRPL4, HSD17B10, APRT,
SPHK1, DMKN, CCL3, S100A2, TIMM10, IMPDH1, MED15, OCIAD2, NAT9, IL18, SCAMP3, MYDGF, CSNK1D, EIF4E2, NOC2L, ZNRD2, RSL1D1, ARC, PI4KB, POLR2C, MRPL52, SH3BGRL3, IFRD2, MAPKAPK3, NOL12,
TPD52L2, PTRH2, CD151, NOC4L, NUDC, IDH3G, NDUFA11, NOSIP, BCL2L1, TM4SF1, TRIB3, NCLN, AVPI1, EIF4EBP1, RRP7A, TRAP1, CLPP, PLPP2, RNF145, C11orf24, CLPTM1, KRT81, TRMT61A, SYTL3, NELFB,
NDUFA13, AP2S1, WDR46, NDUFB8, TEAD4, TXNRD2, ITPA, CD320, IFITM3, NR2F6, CTU1, FAU, EFHD2, ALPL, DESI2, GRPEL1, PRELID1, HGS, RPP21, BUD23, KLF16, PPP1R14B, DAD1, WDR74, NTMT1,
PA2G4, GALE, MAFF, PLEKHB2, PPAN-P2RY11, MRPS26, DNLZ, PPY, DCTPP1, TACC3, CLUH, HLA-E, GPATCH4, SLC75A1, CCT3, RPL8, RNF126, GRK6, SEMA7A, BCL2A1, BCS1L, SLC39A13, PSMD8, KRT34, PSMC5,
TROAP, DDX56, NSUN5, ARMC6, MZT2A, GPR3, EMILIN2, ATAD3B, PITX3, AATF, TRMU, SEC61A1, NIBAN2, LAMB3, IL2RG, STOML2, RPL37, LTBR, BSG, FOXD1, RBM42, PPIF, SNU13, CORO7-PAM16, RPLP2,
CNN2, EWSR1, AEN, CD44, PLIN3, GDF15, DHX37, FKBP2, TIMM44, MPST, PYCR1, TUFM, GUK1, NOP10, MIIP, SZRD1, DUSP7, TBCB, MLEC, EIF3C, COPE, NEDD4L, PMPCA, NECTIN2, RNASE1,
DUSP5, ITGB5, ATG4B, TRPM2, MAZ, UQCC3, MRPS15, SLC39A3, NDUFS7, STX1A, MT1H, CSNK1E, GPKOW, QSOX1, TXNL4A, GADD45GIP1, CSRNP1, YKT6, NANS, PSMB2, PLK1, POLR2J, VPS28, GLRX, NOL6,
NAA10, ELOB, MMP9, CSNK2B, SUPT5H, RBM14-RBM4, SLC25A37, NOP56, PISD, RNASEK, SLC7A5, CCT5, NPM3, MRPL41, LY6E, COX8A, BYSL, RPL29, PTTG1, NDUFS8, AIFM2, EBNA1BP2, DLGAP4, MSX1, COPRS,
RBM38, UBTD1, COX6A1, SNRNP70, NPIPB5, C19orf53, GPSM1, SLC12A9, TMEM205, TUBA3C, CAPN15, FTSJ3, COMMD5, NDUFV1, CKLF, ARFRP1, PLK3, RPL18A, SPCS1, ZNF316, SSNA1, TNFRSF12A, PPP1R15A, TADA3, IFI27L2,
DNMBP, PSMB6, RELB, MRPL14, CD40, RSL24D1, MEAK7, FPGS, SYNJ2, JMJD6, CDC42EP2, RRP1B, TCP1, PGAM5, LRRFIP1, HMOX2, DRAP1, RRP12, OSBP2, BAK1, PLAU, NDUFA3, SPNS1, S100A11, WDR73,
GIPC1, TOMM34, CORO1C, TAGLN2, ZMYND19, E2F4, BCL2L12, ITM2C, MGLL, POLR1D, NLRP5, WDR1, RPL37A, MRPL30, FAM174C, C8orf33, CLTB, RER1, POTEF, EIF1, PPM1F, GRWD1, EXOSC5, NUDT1, SLC19A1,
DDRGK1, HSP90AB1, PELP1, CIB1, UTP14A, ANTXR2, BCL2L2-PABPN1, CCDC85B, FJX1, SPSB1, RPS11, RFT1, CTTN, IER3, MZT2B, NR2C2AP, DUS1L, TWNK, EIF4G1, IER2, ILK, CORO2B, PLOD3, UROD, SAA2,
PITX1, SNAPC2, RAD23A, ALAS1, ALDH1B1, FUS, SH2D5, SSC5D, MAPKAPK2, CDH4, POLRMT, TNFAIP3, MRPL36, BOLA2B, RPL41, FKBP4, LAMTOR1, CIB2, ABHD14B, TNIP1, ACTN4, TUBB2A, TOMM22, DUSP2, SSBP4,
RERGL, DDX39A, UBE2M, AHSA1, LRRC59, DDX39B, RAC2, RPL28, LAMA1, S100A9, FBXW2, CACNA2D4, DNTTIP1, KIF2C, GATAD2A, PSMC4, PPIE, MRPL46, GAS2L1, LIMK2, IL11, TFPT, TSPAN4, LY6K, RNF181,
IL32, DHX30, RNF114, SERPINB8, SURF6, RAD54L2, EGLN2, FAT3, CALR, DUS3L, RPSA, DCTD, NDUFB9, PNPT1, MMP3, DHPS, RALY, SLC25A39, ARHGDIA, NOP53, GPN2, PTDSS2, MOB3A, RPS5, COX6B1,
SFT2D1, RPL19, PTX3, RPUSD1, RARA, SSBP1, NLRP3, HPCAL1, PSMD3, PIMREG, RUVBL1, RPL4, MRPL40, ASL, RNASE7, IFFO1, TRMT112, SRMS, TPRA1, TBKBP1, CENPB, EVA1A, MFGE8, MPRIP, SURF4,
PUSL1

Decreased expression (656):
DHRS2 EDN2 TOP2A PCLAF SMIM29 TMSB4X HSPA1A CLPTM1L CPA4 MCM6 ARL6IP1 STMN1 MAGED1 CALM2 ACKR3 TPM1 TPT1 RRM2 TRIR CACFD1 LMCD1 JPT1 CXCL14 IMPA2 TUBB
GINS2 GABARAP PLCXD1 BMP4 FEN1 JUND WNT11 MXD3 RPS4X AKIP1 MAGED4B PDLIM1 MCM3 ABLIM1 MUSK TMEM37 C1orf198 APOBEC3B SOX4 GADD45B MATR3 MAB21L4 PGM1 LOXL4 BEX3
EEF1A1 MARCKSL1 FOXS1 ZXDB AHNAK2 ADGRG1 RPL34 CDK1 PCLO RPL5 RHOBTB3 CNPY4 HDLBP HNRNPD NREP CLU TYMS ACSL3 RMI2 MTHFD2 TPGS2 GSN ARL6IP5 FXYD6-FXYD2 ERG28
PTMA KTN1 RTKN2 ESCO2 ELAVL1 ZKSCAN2 GPRC5A NAP1L1 P4HA2 CRYAB TENM3 PDXK PRKDC SCD TGFB2 MMP24 RPS23 FSTL1 NEURL1B CSDC2 PITPNB UBE2C CSTF1 ENAH SNX7
RPS27A XPO1 CKS1B MELK DDIT4 CDC6 RAB11FIP4 CENPS-CORT PALLD KRT80 API5 CENPM CSDE1 SLC38A2 GLIPR2 SACK1D RNF103-CHMP3 EID1 TMPO ZFHX4 IDH2 SKA2 STARD4 TOMM7 NDUFS2
DUT CLSPN IDH1 CYB5A HMGB2 AMPH SREBF1 UCP2 WNT6 MLLT11 SDC2 KHDRBS1 PRAME COMMD3 C19orf81 RNF187 GLO1 CDKN2C ZNF467 LAMA5 ARLN RPS8 EDIL3 TARDBP CBX5
ALDH3A2 MRPL33 JUP MAP1B LRIG1 TOP2B UNG RAB31 CLIP3 WFS1 YWHAQ CIRBP EIF2AK2 DNAJC9 PPP1CB CDC25C CPT2 SMCO4 MTA3 MAP3K20 PHF12 VMP1 YY1 PPP1CC TNS3
FLOT2 ZDHHC4 OSBPL10 NUDT16L1 ANXA8L1 PPP4R1 NDN CLIC3 SCX KANK2 DAAM2 RPS7 LPIN1 KDELR3 WIPI1 HRCT1 BRD7 PCBP1 CS HAPLN1 IFI27L1 CDKN1C CTSV COL1A1 RPS13
SEPTIN3 TEDC2 GLS2 PHLDB2 CSE1L TRIM6-TRIM34 YWHAH TWSG1 BNIP3L ZFYVE26 CENPN SIVA1 DMAC2L DDX17 ANXA5 COL12A1 APLP1 NPC2 CKAP4 SPSB3 CHMP1B RBM5 ST3GAL5 HUS1 GAS6
CHST6 GABRB3 CTSL TMED10 RBBP4 BEST1 IGFBP5 MN1 MAGEF1 ARHGEF40 FECH RPS27L KLF11 HDAC6 RPS6 WBP1L SSBP2 TMSB15B TENM2 TWF1 ADNP CYCS B2M CKAP5 DNAJB1
RANBP17 ARPC5 ASPH CIAO2A ENO2 NXN RPS3A CLTC TRIM5 ABHD16A ALDH3B1 CCNE1 CMTM8 MSMO1 CCNL2 MAPK1IP1L AKR7A2 SLC35E2B PRAG1 HINT1 RASA4B SFTPA2 CYTH1 COPA ARL4C
TNNI3 WDR82 PMEPA1 PINK1 ERCC6L2 EHD2 ATP1B1 SUMO2 TELO2 KMT2E TP53INP1 DONSON ICMT CCNG2 HIBADH CDCA3 BLOC1S6 KPNA2 CXXC5 IFT22 AKR1B1 PLPP3 CYTH3 ARFGAP3 HNRNPA3
POLR2M LRRN1 MCAM SUN3 ACOX1 TRIM32 ERBIN CDC42EP3 CBX4 CKAP2L ADAR ABHD4 OTULINL SUPT7L TCF19 ALOX5 RIPOR2 SLC25A3 CCBE1 ANP32B ITGAE AXIN2 TBPL1 FZD1 PCNA
LZTS1 CBX2 TAF7 WNT5A SPTLC1 LDLRAD4 PTGES3 FN3KRP MYH10 HMGN3 TICRR TRIM3 SYNJ2BP RNF115 C1QTNF12 NIPSNAP2 HDAC5 MCM5 UNK SLC12A7 HYLS1 BRK1 AZIN2 ACOT1 EIF2S2
FADS2 UBE2Q2 HUNK INSIG1 PPM1D PLS3 PNRC2 SLC25A1 DNAJC1 ERC2 CCDC34 FBXO5 KLHDC2 RANBP9 SESN3 TIA1 BNIP3 RAB4A SAC3D1 RPS12 UBE4B RLIM FAM111A SCCPDH ZFP64
SSC4D LARP6 ORC6 NXPH4 GSTA4 NUCKS1 ELOVL6 MTMR3 ACTR2 SHOC1 RBP1 TMEM230 SERPINH1 TSLIG3A RFK KIF20B CDC45 IDS PPIA SMIM44 CBX8 TP53I11 EIF4G2 DHX57 ACO1
NADK2 ASH2L OLFML3 SEC11A DDB2 RPL23 UGP2 ADD3 GSTM4 DAND5 SEPTIN2 SLC25A5 GPX8 CDKN1B MRFAP1 TCP11L1 SVIP CFL2 ZSCAN22 MCM8 UBE2I HSD17B4 PLK2 ALDH6A1 HNRNPA2B1
PARP2 CREB3L1 GKN1 TSEN34 XPC SEL1L3 F2R POLR1A AOPEP PARD6G MBOAT2 WNT9A E2F1 MYO5A SLTM MB21D2 IRS1 PARP4 TEF SPARC RAD54L BLOC1S5 CA12 SYCE1L CRIP2
PRDX3 SLC29A1 CHD3 KAT6A SLC30A3 MSL1 PLCE1 RPL6 DPYSL3 HDAC2 NCK2 RUSC1 LAPTM4B COMMD3-BMI1 NPRL2 RAP2B CUL4B PGRMC1 HNRNPDL HNRNPA1 IGF1R BAG2 AKT3 CROT PACSIN3
SNX6 CDKN2D CEP78 SLBP TTC3 AMFR RABIF CALM1 MAP3K4 SPAG9 GNAS GNPNAT1 KREMEN2 SARAF RAB32 E2F7 ELK4 TAF11 OARD1 COL16A1 FOXJ2 ECI2 TMSB15C NR2C2 STIL
ACAA2 ALDH9A1 DNMT1 SIN3A ZCCHC3 PNMA1 TBCD DCBLD1 PLEKHG3 PLCD1 PURB LTA4H C1QTNF2 EEF1A2 TK1 GINS1 PRKCA CCDC80 SFR1 VAMP1 NPPC RPL7 ID1 SYNPO SELENOT
COX14 MYO18A PRKD1 RPL12 LSM14B C11orf58 ARHGEF11 SAMD11 TOMM70 STK38 SET STAU2 USP46 FOXO6 ZDHHC2 ARL8A NAB1 PKIB CENPI GNAI1 AP4M1 GXYLT2 DNAJB2 DHRS1 BCL2L13
AMIGO2 ZNF512 NEDD4 NMT2 PANK3 ZNF503 RCAN3 RCAN2 LONP1 CCDC71 GLI4 HIGD1A HENMT1 PRIMPOL FLT3LG WASHC5 TSPYL5 TRRAP ERCC8 HNRNPU MBTPS1 ALDH4A1 FUCA1 IER5 EFR3A
CPLANE1 MANEAL ARMC1 ARID1A CFH EFNB3 MED21 EAPP PHLDB1 DNA2 TSEN15 WLS ICE1 NUAK1 TTF2 MAEA MPHOSPH6 NCSTN NME3 HMGXB4 DYSF RNASEH1 LIMS1 PARP14 CHCHD3
SDHAF3 CARHSP1 DSN1 RGS9BP ERBB2 RIMS3 ZC2HC1A KDM5B HAUS4 TMEM237 PIANP SH3BGRL FKBP9 NOTCH3 DPYSL5 SOCS4 CCDC62 SEMA3C FAM114A1 VPS72 BMPR1A CCNG1 PTK7 TAF1D PDCD6IP
NTF3 TEAD2 MAP3K2 SMARCA2 CISD2 ATP6AP2 PRSS16 AP1M2 APEX2 CEP170 GLI2 MAGED2 SMAD6 TRIM16 NEFL ARRB1 ZNF250 ARL3 ZNF664 UBE2L6 HNRNPH2 POLD3 KIAA1217 FASN CDK2AP1
ZMYM3 LSM14A ASF1B PIGK PKN2 RBM3

Link: https://pubchem.ncbi.nlm.nih.gov/compound/6851740
